Ovaries Ghrelin O-Acyltransferase Goat GSE106339 1
Mus musculus, Enrichr library RNAseq Automatic GEO Signatures Mouse

Study: GSE106339
Set type: genes differentially expressed between conditions of a GEO RNA-seq study

Up-regulated or higher (250):
1700016H13Rik, 4833420G17Rik, 4930523C07Rik, 6820408C15Rik, Abl2, AC125149.3, AC133103.1, Acy1, Adamtsl1, Adra2a, Aldh18a1, Aldh1a7, Angptl1, Apoc3, Arsg, Aspg, Atox1, Atrip, Avpi1, Azin2, Bglap3, Bscl2, Btbd16, C1qtnf12, C1qtnf4,
C87977, C8g, Cacna1g, Cacna1s, Cadm3, Cadps2, Caln1, Ccn4, Cd1d1, Cd34, Cers5, Cftr, Churc1, Cisd3, Clcn6, Cldn10, Cldn25, Cldn4, Clec18a, Clec2d, Cog3, Col18a1, Col1a1, Col1a2, Col3a1,
Col5a1, Col8a2, Colgalt2, Cpz, Crybg2, Crym, Scp2, Cthrc1, Ctnna2, Ctsk, Dab1, Defb23, Dhrs1, Dhrs7, Dnah1, Dnah12, Dnah9, Dnd1, Dppa5a, Drp2, Draxin, Ebpl, Echdc2, Eef1akmt3, Eif4ebp3,
Eno2, Entpd4b, Ephb3, Fabp5, Fam3b, Fbln2, Fbxw24, Fgfr3, Flywch2, Fndc1, Fndc5, Frmpd3, Frzb, Fshr, Fst, Fzd4, Gabrb2, Glb1l2, Gm10146, Gm10233, Gm11353, Gm12751, GM13225, Gm13413, Gm14444,
Gm14494, GM20425, Gm20482, Gm21451, Gm21988, Gm3362, Gm5586, Gm6043, Gm7993, Gm8116, Gpc4, Gpr143, Gpx7, Grep1, Grik3, Gstm7, H3f3c, Herc3, Hjurp, Hpcal1, Hspb7, Ift25, Igfals, Igfbp6, Igsf3,
IL1F9, Inhba, Inhca, Iqcm, Iqgap3, Ism2, Itgbl1, Kcnmb4, Kdelr3, Khdc3, Klhdc10, Lcn2, Ldhd, Loxl1, Lpar1, Lrrc17, Lrrc4c, Lsamp, Ltbp1, Lzts1, Mboat4, Mettl26, Mindy4, Mmp28, Mov10l1,
Mthfr, Mtus2, Mx1, Mxd3, Myoc, Naglu, Nap1l5, Nat8f3, Ndfip1, Ndrg4, Ndufa9, Ndufb6, Neurl2, Nlrp14, Nppc, Nrm, Nsun7, Ntrk1, Nxpe5, P3h1, P3h3, Padi6, Paqr8, Pbxip1, Pck2,
Pdlim3, Pgbd1, Pgghg, Phpt1, Piwil2, Pkhd1, Plac9, Plxnc1, Podn, Rbp7, Ppm1h, Pramel25, Pramel51, Prph, Ptprf, Rab36, Rab3ip, Rab40b, Rasgrf2, Ret, Ripply3, Rnaset2a, Rnf145, Rnh1, Romo1,
Rpl17-ps8, Rpl23, Rpl39-ps1, Rpl5-ps1, Rps2-ps11, Rps25, Rps6ka2, Rtl3, S100a10, Sall1, Sec16b, Sele, Serpinc1, Sh3gl2, Shisal2a, Siral2, Slc12a7, Slc13a4, Slc16a12, Slc25a48, Smarce1-ps1, Snn, Xdh, Spata24, Spocd1,
Srpx, Svep1, Sytl4, Tbpl2, Thbs2, Tk1, Tmem45a, Tmsb4x, Tpm3-rs7, Tpt1-ps3, Triap1, Trit1, Tro, Ttc16, Ttn, Txnrd2, Ubl3, Ubtd1, Uchl1, Ugt1a6a, Vcp-rs, Wfdc8, Zfp978, Zfp985, Zp2

Down-regulated or lower (250):
Rbm47, Lrat, Gm6750, Bmper, Ccdc28b, Zfp933, Gm6543, Ppp4r4, Kcnrg, Serinc2, Zc3h12a, Zfp536, Myh6, Gm7887, Lyz2, Rab6b, Adgre1, Syk, Mterf3, Gm4374, Nol8, Gata1, Fam181b, Ephx1, Gm2830,
Zfp428, Fbxo44, Chd9, Gm3436, Dynlt1a, Mndal, Treml6, Plcd3, Rpl21-ps8, Pdpn, Lrfn2, Trem2, Bcl3, Ifi44, Serf1, Pramel27, Zfp960, Timm23, Ppig, Gm15542, Ctss, Gpsm3, Ppp1r2-ps2, Slc43a2, Gm13288,
Birc6, Gm9794, Apod, Llph-ps2, Zrsr2-ps1, Rps15a-ps5, Mob3c, Pramel23, Zfp493, Meis3, Zfyve19, Tceanc2, G430049J08Rik, Pirt, Gm20775, Mxd1, Krt7, Gpx3, Igdcc4, Pcsk9, Il6ra, Rbm46, Zfp984, Gm20695, Zfp979,
Zfp991, Tinagl1, Ifitm10, Miip, Mns1, Chrnb1, Fcgbp, Mrgpre, GM21958, Gm9978, Alkbh6, 5830417I10Rik, RP23-253I14.4, Uchl3, Creb1, RP23-74O12.6, Sema3f, Zfp647, Leprotl1, Selenok-ps8, Crip2, Dennd1b, Apoe, Casz1, Pkp4,
Kpna3, RP23-313J14.7, Glipr1, Gm14017, Slc22a30, Dcdc2b, Klhl9, Hoxd10, Rps16-ps2, Adam33, Stat1, Ccng1, Zfp239, Lrtm1, Rab3b, Gm6136, Pde6b, Pramel14, Axl, Spag1, Spred3, Stpg1, Zfp992, Stab2, Zfr,
Rps12-ps4, Efs, Sirt2, Ace, Sp5, Ndst4, Rarg, Pnrc2, Prep, Albfm1, Gabrd, Psip1, Ccl25, Dgkz, Efhd2, Gbp11, Gm12696, Zfp268, Oas2, Gm14681, Gm18765, Epb41, Nsun3, Lgals4, Mafb,
Sp100, Znhit1, Ifi203-ps, Tmem69, Gm44133, Il12rb1, Coch, Igtp, Sco2, Zfp982, Pip4k2a, Erdr1x, Nnt, Plekhf1, Sox12, Rigi, Ift57, Zfp583, Gm42814, Cphx1, Mroh7, Gm6166, Tnfaip2, Ahcyl, Hoxd9,
Rmi2, Vmn1r139, Kcnf1, Nif3l1, Gm7206, Iqcc, Spp1, Parp14, Eddm13, Gm13776, Pdp2, Gm4849, Tyrobp, Angpt2, Rnf213, Prkar1b, Chmp1b, Rpl35rt, Samd9l, Rbpms, Dtx4, Krt26, Extl1, Vipr1, Il1rn,
Dus4l, Rpl36a-ps2, Mfap1a, Fabp3, Rpl15-ps3, Nckap1l, Zfp735, Xkr8, D630023F18Rik, Rsrc2, Cr2, AI467606, Dctn6, Ldlr, Irf1, Rtn2, Gm17538, Adarb1, Zkscan3, Gse1, Slc15a3, Ccr9, Ildr2, Mtfr1l, GM10038,
Msmp, Grm7, Gm28557, Carnmt1, Phf11b, Hmgn2-ps, Rmnd1, Ankrd63, Gm10163, Znf41-ps, Mpp4, Pcdh9, Mdn1, Oasl2, Serpina5, Otulinl, Smim10l1, Zfp420, Frmd3, Zfp125, Zbtb8b, Itgal, Cited4, Irf9, Clk4
